Organism: Homo sapiens
Source: Enrichr library RummaGEO DrugPerturbations 2025
Set type: genes differentially expressed after treatment with a drug or compound
Resource: https://rummageo.com/

Up-regulated or higher (247):
STX3, TFAP2A, AKR1B10, ZSWIM8, EEIG1, MAN2B2, ABCB4, NCALD, MYLK, DHRS3, SLC44A1, EVC, THBS3, NDN, UNC5C, UBL3, RSPO3, ABCA7, MYH7, ASAH1, CD7, NXPH2, DNAAF11, SELENOM, ADHFE1,
SOX4, CCDC30, ZNF547, BCL2L11, MGAM, GSTT1, ZMAT3, SHISA4, MMP19, SH3BGRL, ANTXR1, YPEL4, H2BC5, C14orf132, STON1, FOXO1, PADI2, PPP1R12B, ABAT, KREMEN1, LYPD1, MXD4, ZBTB4, ADAM21, ZNF513,
ADAM12, CTNS, TRAM1, PI3, IDUA, NHLRC3, MTUS1, BMP5, CACNA1C, MAF, CROT, FAXDC2, ACTC1, CELSR3, SLC9A3, H4C15, RGL2, GNS, TLL2, GUCY1A2, SLC13A3, F8, KRT12, HLA-DQB2, MCC,
AFF1, PLXNB2, SLC16A2, ARSA, TMEM178B, STAT3, ZNF239, SMPD1, OTOGL, ZNF862, CXCL14, EFCAB14, CYP2U1, H3C7, C1S, TRPM3, SNX21, TBX2, NKAIN4, MVP, P3H2, LMNB2, GIPC3, MASP2, CORO1B,
SUSD6, BSCL2, PRAF2, SLC38A4, MTLN, PIK3R3, C1R, COL12A1, PRKD2, ZNF362, MAGEA11, FCGR1A, TSPAN11, MAGED4B, TBC1D17, TSC2, BMP1, MLYCD, CTSA, ANKRD10, VGLL3, SGCD, NFASC, SLC38A7, PPIC,
TMEM127, IGF1, RBMS3, PSG9, ATXN1L, CYFIP2, TAPBPL, TP53INP1, ADAMTS5, TRIM22, ACADVL, TRAPPC14, GABARAP, MUC15, NFATC2, VPS39, PDE5A, PARVA, NABP1, CST3, ADGRD1, SHTN1, PCDHB9, FDCSP, CLPS,
FLT1, LPAR1, THTPA, PARD3B, ZNFX1, HPGD, GJA5, CEMP1, SHC2, NICN1, TP53, GRID2, COL9A2, TBKBP1, DMPK, TFAP2B, DLX5, GARIN1B, CFH, AMIGO1, TNS3, GRN, KSR2, ZNF737, GNPTG,
PLXNB3, ORMDL3, CYBRD1, CCR1, SYBU, GDNF, MAVS, ENOX1, GALNT3, GFRA2, TNFSF12, MAP1LC3A, PBXIP1, TRIM48, TPRG1, DNASE1L1, PLSCR4, SECTM1, DTNA, MPPE1, HLA-E, CLN5, DGKQ, ENTREP2, TTC14,
PLAAT4, PRUNE2, SLC7A8, PFKFB2, WBP1, MFSD1, MFGE8, SDK1, CTSK, SLC44A2, SLC5A12, CAPN3, ENTHD1, DUSP16, FLRT3, PCDHB15, IFITM2, KLHDC7A, SAP30L, APOL1, CALHM5, C22orf15, IRS2, RASGRP3, PAGE2,
MYOCD, VIT, RTP4, PAMR1, PPM1L, CIITA, LRRTM3, ARHGEF7, ACP5, HLA-F, DNAJC4, FAM78B, TP53INP2, SSUH2, ASB2, CYP1B1, AK3, RHOJ, SCN4B, PCSK5, MAPK4, DNAAF3

Down-regulated or lower (497):
DENND1A, AXL, ADSL, AZIN1, RASSF3, TCF20, RAI1, LPIN2, RPS6KA3, RAD23B, L2HGDH, KLF16, LGALS12, AKR1A1, CAMK4, SLX9, PPP1CC, TPP2, KPNB1, TRHDE, OAZ1, CRLF3, CCDC50, MEMO1, ST3GAL4,
BCAR3, HMGA1, TNNT1, MYRF, MYEOV, KCNN4, SUV39H2, CCSAP, UBE2S, DCPS, PPA1, SFRP1, SAE1, ERFE, QTGAL, ACTN1, SDHB, ALAS1, PUM3, MECR, MSN, PIK3CB, SMURF2, MRPL21, USP32,
NOP14, TNFRSF21, HDLBP, TADA2A, KCTD3, NHS, LDHB, PPP1R10, SH3BGRL3, BRCA2, SH2B3, CXXC1, ACOX2, CHRDL1, LYAR, AATF, TAF1A, NEDD4L, PLAUR, PDP2, NARS2, CNKSR2, SENP1, HRNR, WDFY2,
REEP4, FAR2, SRD5A3, RBMX, ETV4, NPAS2, ELP5, FIP1L1, SKA1, ATF4, RPL17-C18orf32, PATL1, SLC19A1, CKAP2L, ZCCHC4, MTFR1, MRPL1, AP3S1, RPL8, CCDC59, LARP1B, NTAQ1, KCNH8, PEMT, RPS17,
CENPL, C18orf54, NAA50, PLP2, VEGFC, RPL6, RABGGTB, LGALS1, LIF, CLIC1, FANCE, PSMA1, STK10, RYK, PRIM1, POT1, CSPG4, HNRNPU, NRDC, COPS4, STK32C, NOC2L, DLG5, EPB41L4B, SET,
AKAP12, CYP51A1, LRP12, VSNL1, TXN2, NOTCH2NLB, YBX1, MRPS9, CD96, RCAN3, EIF2B3, METTL5, MEIOSIN, S100A13, SLC25A37, GAPDH, PRC1, DNAJC2, UQCRC1, POLR3B, TBC1D8, POGK, ETFA, TPD52, FOXC1,
CDC25B, RHEBL1, CCDC88A, MCEMP1, TMA16, LMBR1, PHLDA2, COX7C, ATIC, EPB41, PRMT1, MRPL9, PHB2, NONO, MRPL15, TMEM183A, TFPI2, FARSB, PLXNA4, GTF3C3, YBX3, ACOT7, CLNS1A, SNRNP48, HNRNPM,
FAF1, RGS10, RUNX3, AEN, RPL41, SMARCB1, PRR11, GOLGA8F, IGSF3, CYP27B1, HSDL2, ARTN, ITPRID2, SLTM, ENTPD6, METTL1, MMADHC, NUP205, COA1, HOMER2, VASP, FBXO5, DVL1, THAP4, UBASH3B,
POLA1, MYH15, MALSU1, DOCK4, AHCYL1, FXR1, B3GNT5, ADSS2, CMTM7, VDR, GMPS, PRXL2A, NIBAN2, POC1A, BRCA1, TBL1XR1, UTP11, RFC2, USP7, EIF4A1, RSL24D1, SNRPA, RACGAP1, IFNGR2, DHRS13,
TFB1M, ADCY7, FBL, LIN9, RAD21, BZW1, LDLR, NHSL1, PRKCD, ANKRD18B, RBBP8, TIMM17A, STOML2, RPS27A, ITGA10, LPAR3, TMOD3, PRPF38B, CENPE, MTF2, PRDX5, AP1S1, MEAF6, MCUR1, ADGRL4,
PSMG1, GTPBP4, ABHD17C, PTK2, CCNH, TRNP1, ETS2, SUPV3L1, ZNG1A, SPATS2L, C1QBP, RBM8A, UBE2M, SEPTIN11, OPRD1, CRYBG1, CCDC169-SOHLH2, MZT1, RPL19, KIF2C, AMACR, SPIN4, FKBP5, RUMY3, GRK2,
NPM1, TOP2B, TCF7L2, PRRC2A, ETFB, SMC4, NOP58, CCDC18, CCNC, CCND1, TRIM14, ANKRD55, FLVCR1, DHX34, HNRNPA1, ADAM9, COPS3, G2E3, ERCC1, DDIAS, EIF4H, AMIGO2, RUMY1, HSPD1, RPSA,
PSIP1, DLST, NPAS1, MRPL3, RPS7, RPL14, FAM120A, WASF2, SLC43A3, FAM169A, AGMO, B4GALT3, AEBP2, FAM216A, CKAP5, MRPL37, ICOSLG, EIF4B, METTL9, PRMT3, IPO5, CENPF, NUF2, LSM12, PDCD2L,
YDJC, ST3GAL1, SUCLG1, RAMP1, GNG11, IER3, MPHOSPH9, CUL2, HMMR, REPS1, NPM3, NPC2, CHRAC1, PSMB6, TEX30, RPL5, MPRIP, USP48, MMS22L, GEMIN2, NLE1, MAGOHB, NDUFB9, CDCA4, POGLUT2,
CDK6, MFSD2B, NUDCD2, PHC2, FKBP3, ITGB3, RPAP3, CKS1B, ZDHHC14, TSR1, TOP2A, H2AZ1, PLIN2, PLS1, PGM1, IL31RA, DUSP6, SMC3, TFAM, SEMA3F, ATP5MC2, SSRP1, GSPT1, PSMD14, LRIG3,
TBC1D31, ANP32B, RPS14, DHPS, PRKCI, SERPINE2, TIAM1, MELK, NCAPG, ZC3H14, HNRNPA3, RASA2, FRMD4A, SMC6, UIMC1, PSMD4, S100A6, MSX1, PARD3, RHNO1, KIF1A, PALS2, COL13A1, MAPK9, PFKP,
RMI1, DGKD, NDC80, ATP13A2, TMSB10, MND1, DYNC1LI1, PI4K2B, FTSJ1, CLMP, CCT4, TRAP1, RHEB, POLR3G, XRCC2, SKA2, IMMT, CNOT7, UBE2D2, MVB12A, CCT8, ACTN4, GLRX3, NAP1L1, USP1,
TTL, DUSP4, PPARG, MOSMO, ERI1, COX5A, RUMY4, EWSR1, KMT5A, PITRM1, RPS2, EZH2, ATP5F1B, EEF1AKMT2, STT3B, ECH1, BIVM, FAIM, NEK2, FANCC, LDHD, CHCHD4, DEPDC1, PKN1, DNM1L,
THOC7, IL13RA2, OSBPL10, POLR3E, HOXB2, TBCA, HMGA2, PXDN, UBA6, DNMBP, EMP1, LIN28B, SLC25A32, ARHGAP12, ATP6V1E2, CENPH, MCUB, ACSL3, INPP5F, TRIB2, SFXN1, MRPL40, TRABD2A, CUL4A, RABEPK,
ABTB3, VIM, GRSF1, GTF2E2, PIM3, E2F3, SPRY2, NAA25, DBF4, DIAPH3, ARF6, SMARCC1, MAFF, PSMB7, DCUN1D5, RAN, ITGA1, ACYP1, PRMT2IP, CCNG1, ECE1, CNTNAP3

Set: GSE152699,GSE152723 0 V 2 VEMURAFENIB HUMAN
Study: GSE152699, GSE152723
